Organism: Homo sapiens
Source: Enrichr library LINCS L1000 Chem Pert
Set type: genes differentially expressed after treatment with a drug or compound
Resource: https://clue.io/

Up-regulated or higher (5):
GYS1, PTK2B, SMNDC1, GLP2R, CTF1

Down-regulated or lower (6):
ATF7IP, C6orf62, COX7C, CPA2, FPGS, GINS3

Gene set: CPC006 A375 6H-temsirolimus [ci779]-10.0
